Organism: Homo sapiens
Source: Enrichr library LINCS L1000 Chem Pert
Set type: genes differentially expressed after treatment with a drug or compound
Resource: https://clue.io/

Up-regulated or higher (25):
ARMC1, BCR, CALCRL, CASKIN2, CEP97, CLN3, DPY19L2P2, GHRHR, HSPH1, IGHM, ITGB5, JADE2, KCNH6, KIAA0753, KNOP1, MELK, NPHP4, NR1H2, PDE4DIP, PHGDH, POLD4, PPWD1, PTK2B, PTMA, TJAP1

Down-regulated or lower (19):
STAT5B FERMT2 CCND1 DPT COPE GNAI2 AQP1 AURKA KRT31 DLGAP1 HOXA10 LPGAT1 ATN1 HTR3A ALDH7A1 KLF3-AS1 CD8B ZNF148 FBXW10B

Gene list: CPC014 PC3 6H-BRD-U73238814-10.0
